Organism: Homo sapiens
Source: Enrichr library LINCS L1000 Chem Pert Consensus Sigs
Set type: genes differentially expressed after treatment with a drug or compound
Resource: https://maayanlab.cloud/sigcom-lincs/#/Download

Up-regulated or higher (237):
MX2, HK2, CCT5, HMOX1, FRY, NR4A2, PMP22, STC1, HIRA, PPOX, EIF2S2, NCAM1, AMDHD2, PLXND1, NUPR1, TGFBI, SEMA4C, EIF2S3, ITIH5, CLEC5A, GFPT2, TRMT5, AGR2, RNF10, CFD,
PPP3CA, MANBA, MARF1, KCNN4, CD14, LARP1, IFI6, UGDH, SLC6A8, CEBPG, ATIC, BASP1, NKX2-1, PAN2, CASP2, IVNS1ABP, CHST2, HERC6, RNH1, CRISPLD2, FCGBP, PGAM1, IFI44L, ANOS1, XBP1,
MLPH, ASS1, AIM2, GDI2, FGL2, STT3A, TSC22D3, MECOM, S100P, FOSB, DCLK1, TCIM, TPI1, CCL8, ADAP1, COG7, GPC3, ROBO1, GPM6B, MAN1A1, CCL5, ID1, CTSE, SLC38A2, FPR1,
FKBP11, CBS, APBB2, STN1, AGTR1, DNAJA3, NVL, HSPA6, PHLDA2, GOLT1B, FTH1, SCYL3, MB, CA4, ALDOA, CDK2AP2, LIMCH1, GPC4, NAMPT, USP13, LOX, SLC7A11, CYBRD1, LPCAT1, TMEM39A,
PLPP3, TNIP1, LARP6, GPD1L, LTF, IFITM1, TTC3, NTRK2, PCK2, TNFAIP2, PRMT1, CLEC7A, SEMA3C, EIF4EBP1, STC2, EEF1D, PER1, PCDH9, CST5, KDELR3, HSD11B2, EIF5A, MCTP1, BMPR1A, DNAJC12,
C5AR1, PHGDH, MNDA, DHDDS, E2F2, TGFBR2, TNFAIP6, JAK2, CLEC3B, MSMB, GANAB, ASNS, PGD, MTHFD2, CCN5, RAB20, CANX, OAS2, SIDT1, OAS1, OS9, WWOX, OAS3, RRP12, PON3,
CXCL12, LY6E, RALB, CSTA, GNLY, TRIB3, ANK2, KYNU, CXCL2, APOLD1, PSAT1, HSPA5, MUC5AC, VLDLR, PSCA, UBE2E3, INHBB, ERP29, IL6, MOCOS, OAZ1, CHN1, CYP4B1, KRT7, IFI44,
PRDX2, ISLR, TREM1, SHMT2, CD163, GPI, LYST, PDGFRL, HERPUD1, MID1IP1, EIF4B, L1CAM, EPYC, PDE1A, NQO1, GPER1, MKNK2, GFPT1, TENT5A, POLR2I, SRPRB, SOBP, NEBL, EIF5, IL10RA,
RABGAP1L, CDKN1C, ADAMTS5, DDIT4, CNPY3, TMC5, EPS8, PARP8, IGFBP5, CDK4, CEACAM6, SLC7A5, DDIT3, RNF187, RET, EGFL6, EDNRA, SEMA6A, SRD5A1, CYBB, HILPDA, RANBP1, SDC4, PDE10A, VEGFA,
USP18, CLDN8, COL15A1, RNF130, SPRED2, FA2H, P4HB, BHLHE41, EPCAM, MAP3K5, ATF4, PSAP

Down-regulated or lower (249):
PXDC1, GSPT2, ZBTB18, ALDH1A1, ACTG2, MGAT2, APOB, ABHD2, GALNT6, ACAA2, MAGEA6, KLK5, PUDP, KLK11, KRT17, EIF1AY, GPNMB, KLK10, NSG1, CDC20, SYNM, TGM1, MAGEA3, CHI3L1, PDP1,
P3H2, S100A7, RAB11FIP1, DSG1, CXADR, ATP10D, SC5D, UCP2, KRT15, CSRP2, GPR37, FABP5, NDUFB1, FAM3C, TIAM1, GPX3, SPRR3, HOXC6, AHSG, PFDN4, MYLK, AADAC, UPK1B, NUDT11, CRCT1,
ESR1, VTCN1, ITGA6, ELOVL2, TEX10, MCOLN1, HTRA1, POLE2, SGK1, CRYAB, ARHGAP29, BEX3, KRT1, TOB1, PLK2, KANK1, FMO4, SERPINB9, CD52, TOX, VWA5A, VDAC3, BHMT2, NPR3, SERPINB5,
DAAM1, BGN, GAD1, LSM5, SPP1, ERLIN2, CYP2C9, MATN2, NEK7, EAPP, CEBPA, RETREG1, FBXL2, ANXA1, BEX1, LYPD1, CCN2, SH3GL3, ARMCX1, LYPLA1, CRYZ, TSPYL4, LAMA3, RPS4Y1, CASP10,
CTSV, REG3A, MMP10, TM4SF1, BAMBI, SCML1, NLK, TTR, FBXL12, RPS27L, PCK1, RBP4, PLPBP, CLEC11A, MAGEA12, ABLIM1, FGA, SPRR2B, DNM1L, SRGN, LAPTM5, DBI, NPTX2, TNFRSF25, FSTL1,
RHCG, DLGAP5, MYO6, ABCC4, MEAF6, ANXA4, ALCAM, ARID5B, CPNE3, COX16, SDC3, LIMS1, CD40, BEX4, KDM5D, APOD, TMEM176A, FRG1, GGCT, GLA, DSC3, PXDN, SOX10, DSG3, ATP6V0E2,
IPO13, COMMD8, SPINK2, GC, ADAM9, CFI, CLNS1A, F2R, F12, ABCD3, SPRR1B, KRT2, ZDHHC13, KRT14, ARHGDIB, UGCG, PRKAR2B, FJX1, WIF1, TXN, KIF5B, FGFR3, HIGD1A, PSTPIP2, GEM,
AKAP7, SPRR1A, CYP3A5, LSM1, PERP, CIAO3, ITGB7, UBL5, SLC75A1, CYP3A4, ABCB1, MOAP1, MAOB, KRT23, IRS1, LBP, AGT, COBL, TMEM255A, PIR, SPON2, CXCL14, TM4SF4, VSNL1, PDZK1,
HMG20B, SERPINE2, RIDA, AMOTL2, RAPGEF2, NAT1, NTS, S100A8, SLIRP, NR3C1, AMACR, ATP6V1D, IKBKE, SLC46A3, GGH, FILIP1L, ECM1, PLA1A, GNG12, PAGE4, SMS, FZD6, GALNT11, TCEAL9, CCN1,
TACSTD2, SPON1, DEFB1, F2RL1, CYP1A1, CD9, PALLD, ARMCX2, FST, ITGB1BP1, HACD2, ST3GAL6, RBP1, ATP5MC1, MYB, STK17A, RRS1, ZMAT3, TMEM14A, TWF1, PLSCR4, DDHD2, TMEM176B, GATA6

Gene list: Selamectin
